# pregnenolone-4218

Organism: Homo sapiens
Source: Harmonizome dataset CMAP Signatures of Differentially Expressed Genes for Small Molecules
Set type: small molecule perturbation
Association: gene-small molecule associations by differential expression of gene following small molecule perturbation
Measurement: gene expression by microarray

Increased expression (99):
A2M, ADAM3A, ADRA1A, AGXT, AIM2, ALOX12P2, ANGPT4, ATF7IP, BCAM, BLK, BMPR1B, BRF1, BST1, CA4, CD52, CD6, CD72, CDHR5, CEACAM6, CFAP43, CHIT1, COL19A1, COL2A1, CRH, CRYBB1,
CSTA, CXCR2, DBNDD1, DDX28, DLGAP1, DOP1A, ELOA2, F7, FAM163A, FGFR2, FLRT2, FN1, FRMD8, GAL3ST1, GPR37L1, HESX1, HLA-DOA, HTR5A, ICAM4, IGSF1, INKA2, ITGB3, KCNJ5, KCNMB1, KLK3,
KSR1, LARGE1, LDLR, MAGIX, MNMIP1, MRNIP, MTMR1, MTNR1A, MYOC, NPC1L1, NRXN3, NUP88, OR7C1, PAX4, PDPN, PPP4R4, PRB4, PRTN3, PTPRG, RARA, RASA3, RBM12B, RCE1, RGS11, RHBG,
RIN3, RUNDC3A, SERPINB3, SEZ6L, SGCD, SLC16A4, SLC16A6, SLC17A2, SLC1A6, SLC6A6, SLCO2A1, SOHLH2, ST14, ST8SIA4, SUPT20H, TAAR5, TACR1, TCF3, TCL6, TLL2, TNFSF18, TRPC2, USP2, ZNF280A

Decreased expression (97):
- BANK1 (B cell scaffold protein with ankyrin repeats 1)
- IFIT3 (interferon induced protein with tetratricopeptide repeats 3)
- SCG5 (secretogranin V)
- TMEM120B (transmembrane protein 120B)
- PTGS2 (prostaglandin-endoperoxide synthase 2)
- ZNF34 (zinc finger protein 34)
- UAP1L1 (UDP-N-acetylglucosamine pyrophosphorylase 1 like 1)
- ZNF254 (zinc finger protein 254)
- VGF (VGF nerve growth factor inducible)
- ACTG2 (actin gamma 2, smooth muscle)
- MTR (5-methyltetrahydrofolate-homocysteine methyltransferase)
- SNAPC2 (small nuclear RNA activating complex polypeptide 2)
- TMEM242 (transmembrane protein 242)
- TIMM10B (translocase of inner mitochondrial membrane 10B)
- CPEB1 (cytoplasmic polyadenylation element binding protein 1)
- ST3GAL5 (ST3 beta-galactoside alpha-2,3-sialyltransferase 5)
- ARHGAP10 (Rho GTPase activating protein 10)
- AKR1B1 (aldo-keto reductase family 1 member B)
- MBTPS2 (membrane bound transcription factor peptidase, site 2)
- APTX (aprataxin)
- DIPK1A (divergent protein kinase domain 1A)
- TESK1 (testis associated actin remodelling kinase 1)
- ZNF391 (zinc finger protein 391)
- GID4 (GID complex subunit 4 homolog)
- GPR3 (G protein-coupled receptor 3)
- MFHAS1 (multifunctional ROCO family signaling regulator 1)
- PHC1 (polyhomeotic homolog 1)
- PAX9 (paired box 9)
- CEP131 (centrosomal protein 131)
- BAHCC1 (BAH domain and coiled-coil containing 1)
- OSMR (oncostatin M receptor)
- BAG4 (BAG cochaperone 4)
- CDK6 (cyclin dependent kinase 6)
- FUT1 (fucosyltransferase 1 (H blood group))
- DTX4 (deltex E3 ubiquitin ligase 4)
- EXOC6B (exocyst complex component 6B)
- NSUN6 (NOP2/Sun RNA methyltransferase 6)
- SIX1 (SIX homeobox 1)
- RARS1 (arginyl-tRNA synthetase 1)
- THRAP3 (thyroid hormone receptor associated protein 3)
- IL7R (interleukin 7 receptor)
- INCENP (inner centromere protein)
- NDP (norrin cystine knot growth factor NDP)
- SMUG1 (single-strand-selective monofunctional uracil-DNA glycosylase 1)
- ZNF177 (zinc finger protein 177)
- ZBTB6 (zinc finger and BTB domain containing 6)
- C1RL (complement C1r subcomponent like)
- ARRB2 (arrestin beta 2)
- LOC730101 (uncharacterized LOC730101)
- PLPPR4 (phospholipid phosphatase related 4)
- GMEB1 (glucocorticoid modulatory element binding protein 1)
- STEAP4 (STEAP4 metalloreductase)
- MTA2 (metastasis associated 1 family member 2)
- PLA2G4A (phospholipase A2 group IVA)
- ZNF770 (zinc finger protein 770)
- LTBP2 (latent transforming growth factor beta binding protein 2)
- INF2 (inverted formin 2)
- VPS33A (VPS33A core subunit of CORVET and HOPS complexes)
- KYAT1 (kynurenine aminotransferase 1)
- PRKAA2 (protein kinase AMP-activated catalytic subunit alpha 2)
- NMB (neuromedin B)
- PPP4R3B (protein phosphatase 4 regulatory subunit 3B)
- INPP5E (inositol polyphosphate-5-phosphatase E)
- RPL13P5 (ribosomal protein L13 pseudogene 5)
- SLC35F6 (solute carrier family 35 member F6)
- CDK3 (cyclin dependent kinase 3)
- CHRDL1 (chordin like 1)
- CEP112 (centrosomal protein 112)
- IGSF3 (immunoglobulin superfamily member 3)
- PLA2G7 (phospholipase A2 group VII)
- PDE12 (phosphodiesterase 12)
- PROX1 (prospero homeobox 1)
- NR1H3 (nuclear receptor subfamily 1 group H member 3)
- PRR15L (proline rich 15 like)
- FOXC1 (forkhead box C1)
- IL15RA (interleukin 15 receptor subunit alpha)
- PDK4 (pyruvate dehydrogenase kinase 4)
- FANCC (FA complementation group C)
- POLR1F (RNA polymerase I subunit F)
- BTD (biotinidase)
- GDAP1 (ganglioside induced differentiation associated protein 1)
- ZNF141 (zinc finger protein 141)
- DYNC1I1 (dynein cytoplasmic 1 intermediate chain 1)
- SAMSN1 (SAM domain, SH3 domain and nuclear localization signals 1)
- LMCD1 (LIM and cysteine rich domains 1)
- TMSB15A (thymosin beta 15A)
- BGLAP (bone gamma-carboxyglutamate protein)
- MGAT4A (alpha-1,3-mannosyl-glycoprotein 4-beta-N-acetylglucosaminyltransferase A)
- IKZF5 (IKAROS family zinc finger 5)
- PLD3 (phospholipase D family member 3)
- MFSD12 (major facilitator superfamily domain containing 12)
- VGLL3 (vestigial like family member 3)
- EFNA3 (ephrin A3)
- CATSPERZ (catsper channel auxiliary subunit zeta)
- ADAMTS3 (ADAM metallopeptidase with thrombospondin type 1 motif 3)
- ERAP2 (endoplasmic reticulum aminopeptidase 2)
- HOXA1 (homeobox A1)
